Gene set: phentolamine-2323
Species: Homo sapiens
Database: Harmonizome dataset CMAP Signatures of Differentially Expressed Genes for Small Molecules
Set type: small molecule perturbation
Association: gene-small molecule associations by differential expression of gene following small molecule perturbation
Measurement: gene expression by microarray

Increased expression (98):
PON1, SNCAIP, ZNF197, CLTA, ZNF646, IRF4, MAPK8, DGAT1, GRM8, PCDHGA8, CD58, CACNB1, THBS4, FGF6, NUMA1, FGFR1, CXCR4, NEURL1, RNF126P1, ZNF177, MRC2, NR4A1, SLC22A7, CLCA1, TPSG1,
PTCRA, HFE, NNAT, FH, SPRED2, ADAM15, KIF25, TGM2, AIRE, ID4, MCTP1, TRIM29, DNAJC16, LOXL3, ASB1, HLA-DQB2, ITIH2, ANAPC13, CNN1, SELL, TTC38, RPS4Y1, SRCAP, APC, CXCL6,
ARHGEF15, KREMEN2, ADAM23, ALOX12B, CCR8, WNT5A, MYL4, TRIM38, FHL1, TRIB2, IL1A, LLGL1, SMG7-AS1, ZZEF1, CA9, SBNO2, PPARA, ZC3H7B, DST, FGF4, LSS, ELN, AP2A2, SCNN1B, TSC22D4,
CCDC88A, TBL2, HNF1B, PTPN21, RAB11B, PARVB, POMT2, GP5, CTRB2, TNS1, ADAMTS9, NEU3, VIPR1, MAFF, DYRK1A, ALDH4A1, DNALI1, WIPI2, MOGAT2, DGCR8, SSX3, NUP54, ZNF750

Decreased expression (96):
- ACADS (acyl-CoA dehydrogenase short chain)
- ACBD4 (acyl-CoA binding domain containing 4)
- AMPD1 (adenosine monophosphate deaminase 1)
- APBB3 (amyloid beta precursor protein binding family B member 3)
- ARRB2 (arrestin beta 2)
- B3GNT4 (UDP-GlcNAc:betaGal beta-1,3-N-acetylglucosaminyltransferase 4)
- BCL11B (BCL11 transcription factor B)
- BMP10 (bone morphogenetic protein 10)
- C14orf93 (chromosome 14 open reading frame 93)
- C1orf105 (chromosome 1 open reading frame 105)
- C1orf56 (chromosome 1 open reading frame 56)
- C3 (complement C3)
- CA5BP1 (carbonic anhydrase 5B pseudogene 1)
- CACNA2D2 (calcium voltage-gated channel auxiliary subunit alpha2delta 2)
- CDKL3 (cyclin dependent kinase like 3)
- CEACAM4 (CEA cell adhesion molecule 4)
- CISH (cytokine inducible SH2 containing protein)
- CLCN6 (Cl-/H+ antiporter 6)
- CLDND1 (claudin domain containing 1)
- CLSPN (claspin)
- CPPED1 (calcineurin like phosphoesterase domain containing 1)
- CRLF1 (cytokine receptor like factor 1)
- CST6 (cystatin E/M)
- DAPP1 (dual adaptor of phosphotyrosine and 3-phosphoinositides 1)
- DOCK4 (dedicator of cytokinesis 4)
- DPY19L1P1 (DPY19L1 pseudogene 1)
- DYRK3 (dual specificity tyrosine phosphorylation regulated kinase 3)
- EEF2KMT (eukaryotic elongation factor 2 lysine methyltransferase)
- ELOVL4 (ELOVL fatty acid elongase 4)
- ETAA1 (ETAA1 activator of ATR kinase)
- FBXO2 (F-box protein 2)
- FRK (fyn related Src family tyrosine kinase)
- GIT1 (GIT ArfGAP 1)
- GPR157 (G protein-coupled receptor 157)
- GPR21 (G protein-coupled receptor 21)
- GSTM5 (glutathione S-transferase mu 5)
- GTF2A1 (general transcription factor IIA subunit 1)
- GUSBP3 (GUSB pseudogene 3)
- HNRNPA3P1 (heterogeneous nuclear ribonucleoprotein A3 pseudogene 1)
- IL4R (interleukin 4 receptor)
- ITGA3 (integrin subunit alpha 3)
- ITGA5 (integrin subunit alpha 5)
- ITPKB (inositol-trisphosphate 3-kinase B)
- JHY (junctional cadherin complex regulator)
- KANSL1L (KAT8 regulatory NSL complex subunit 1 like)
- KCNN1 (potassium calcium-activated channel subfamily N member 1)
- KCNS1 (potassium voltage-gated channel modifier subfamily S member 1)
- KIAA0319L (KIAA0319 like)
- LNPEP (leucyl and cystinyl aminopeptidase)
- MAL (mal, T cell differentiation protein (MAL blood group))
- MAPKBP1 (mitogen-activated protein kinase binding protein 1)
- MED15 (mediator complex subunit 15)
- MFSD11 (major facilitator superfamily domain containing 11)
- MUC3A (mucin 3A, cell surface associated)
- NDE1 (nudE neurodevelopment protein 1)
- NPIPB15 (nuclear pore complex interacting protein family member B15)
- NSD1 (nuclear receptor binding SET domain protein 1)
- OR7E156P (olfactory receptor family 7 subfamily E member 156 pseudogene)
- OSMR (oncostatin M receptor)
- OTUB2 (OTU deubiquitinase, ubiquitin aldehyde binding 2)
- OVGP1 (oviductal glycoprotein 1)
- PADI1 (peptidyl arginine deiminase 1)
- PARP16 (poly(ADP-ribose) polymerase family member 16)
- PER3 (period circadian regulator 3)
- PHEX (phosphate regulating endopeptidase X-linked)
- PIGQ (phosphatidylinositol glycan anchor biosynthesis class Q)
- PLEKHM2 (pleckstrin homology and RUN domain containing M2)
- PRRG2 (proline rich and Gla domain 2)
- RFTN1 (raftlin, lipid raft linker 1)
- RLN1 (relaxin 1)
- RNF19A (ring finger protein 19A, RBR E3 ubiquitin protein ligase)
- SAV1 (salvador family WW domain containing protein 1)
- SCAI (suppressor of cancer cell invasion)
- SCUBE2 (signal peptide, CUB domain and EGF like domain containing 2)
- SEMA7A (semaphorin 7A (JohnMiltonHagen blood group))
- SKI (SKI proto-oncogene)
- SLC25A21 (solute carrier family 25 member 21)
- SLCO2A1 (solute carrier organic anion transporter family member 2A1)
- SPINK5 (serine peptidase inhibitor Kazal type 5)
- STAG3L4 (STAG3 cohesin complex component like 4 (pseudogene))
- STARD8 (StAR related lipid transfer domain containing 8)
- TBKBP1 (TBK1 binding protein 1)
- TLR2 (toll like receptor 2)
- TRAPPC14 (trafficking protein particle complex subunit 14)
- TRDMT1 (tRNA aspartic acid methyltransferase 1)
- TRIM25 (tripartite motif containing 25)
- TSPYL2 (TSPY like 2)
- ULBP2 (UL16 binding protein 2)
- VPS9D1 (VPS9 domain containing 1)
- WDR91 (WD repeat domain 91)
- WLS (Wnt ligand secretion mediator)
- ZNF205 (zinc finger protein 205)
- ZNF34 (zinc finger protein 34)
- ZNF365 (zinc finger protein 365)
- ZNF573 (zinc finger protein 573)
- ZNF816 (zinc finger protein 816)
